# ARHGAP27

Organism: Homo sapiens
Source: Harmonizome dataset LINCS L1000 CMAP CRISPR Knockout Consensus Signatures
Set type: gene perturbation
Association: gene-gene associations by differential expression of gene A following perturbation of gene B
Measurement: gene expression by L1000 assay

Rho GTPase activating protein 27. This gene encodes a member of a large family of proteins that activate Rho-type guanosine triphosphate (GTP) metabolizing enzymes. The encoded protein may pay a role in clathrin-mediated endocytosis. Alternatively spliced transcript variants encoding multiple isoforms have been observed for this gene. [provided by RefSeq, Aug 2013] (NCBI Entrez Gene Database, 201176)

Increased expression (249):
BMP4, ADO, HS2ST1, CXCL14, CA2, MBOAT7, ZNF395, CXADR, SLC39A8, CHST15, CCND1, MAGEA3, PTGS2, STXBP2, KLK10, CA12, TPD52, ETFB, ADM, CLIC5, CLEC2B, EGR2, CLTB, LGALS4, ADORA2B,
FBP1, SYNM, CST1, DNAJA3, TGFA, HSPA2, DDX21, FN1, FCGBP, SERPINB5, NDNF, NVL, CEACAM5, KRT5, PLIN2, SH3GLB1, CD74, AQP3, TGFB1, BGN, LRP4, WWC1, FSCN1, NANS, RUNX3,
NELL2, HEY1, PIP, TSEN34, EPHB3, MYBPC1, CALML3, SORBS3, CRABP2, SHB, ACSL5, ALCAM, LY75, GPRC5A, SLC7A7, LHFPL2, SOWAHC, HMOX1, CHPT1, MICAL2, TTLL12, DSG3, GJA1, HK2, LMO2,
GPX2, CDH17, SLC12A2, GPA33, ENC1, GUCA2A, HMGCS2, JOSD1, CORO2A, NOLC1, HOXD1, JUP, PRSS21, NDE1, BHLHE41, SPATA20, COX5A, ATP10B, DSC2, PLIN3, LAMP3, KRT8, TSPAN8, PIEZO2, SIK1,
ARNT2, KLK6, TUBA4A, NPEPL1, RBM34, VIPR1, ADD3, ITGA3, TNIK, CHRM3, PROM1, EDN3, SLC11A1, AK4, ITPRID2, FERMT1, MYRF, CYTIP, OASL, CST4, NLRP2, SAT1, PITX1, SLC20A1, SPRR3,
MALL, IL1R2, INHBB, FABP7, DKK1, SLPI, EPS8L3, RASGRP3, MB, CASP10, PLXND1, ABCC1, CRK, SDC4, KRT20, ATP6V1A, TESC, KLK7, COL5A2, IL1RAP, NTRK2, S100A2, ATP8B1, BRD4, EFNA1,
SYNPO, USH1C, TSPAN3, UAP1L1, PFKP, PTPRO, COL11A1, BAX, CD40, MYH7B, NINJ1, VDAC2, CDC123, KIF13B, SPINK2, CEACAM7, ATP6V1H, CLC, POSTN, FABP5, ATP1A1, ACTA2, KLK11, DNAJB12, NPAS2,
SLC26A3, PIP4K2C, EIF4EBP1, PPP1R13L, IER5, UQCRH, GLTP, IFIT3, FAM120A, GALNT6, TSPO, KCNJ15, TMEM63A, EHD2, MMP7, KCNN4, PABPC3, IFRD2, HSPA1A, ALDH3B2, BPIFA1, DKK4, CTDSPL, IPO13, BCL3,
PADI2, FOXF1, PRAME, PFKFB3, BTG2, FAR2, DCSTAMP, ZG16, XPNPEP1, DPYSL3, DPEP1, SLC22A4, AMIGO2, ARTN, DNAJC12, SOX9, PKP2, MUC2, CIB1, PPIF, MUC4, PIP5K1B, ARMCX3, TNIP1, MARCKSL1,
COL17A1, SKAP2, GAS2L1, PPP3CA, CAMP, GCNT3, AQP8, VAMP8, PRKAR2A, CHST1, PCSK6, IGSF3, RNF128, LOXL2, ZFP36, COMT, ID1, CTDSP1, PDHX, ATP5F1C, DDB2, IER3, CD34, ACAT2

Decreased expression (250):
FIS1, HSPB1, CHIC2, CHAC1, XPO7, SPRED2, STK26, SCGB2A1, SFRP4, ASNS, ADH1B, FGF13, SERPING1, OSR2, LGR5, LYST, PENK, WASHC4, BEX1, SCGB1D2, ENPP2, CCNG2, SERPINF1, MXRA7, CAV1,
ALDH1A1, EMX2, DEPP1, UBL3, UGP2, GET1, DCN, PEG10, RASGRP1, GSTA4, SYNE3, CDO1, LEPR, SFRP1, CAV2, CHRDL1, FBLN1, RARRES2, CDH1, HTR2B, OGN, AOX1, CXCL9, MAMLD1, ITGA4,
GPX1, ELOVL4, AKAP9, FHL1, GULP1, ASRGL1, POLR2D, TOP2B, ZIC1, RAB38, MPPED2, GNG11, TAC1, COL14A1, DST, VLDLR, CCL19, AKR1C2, CLU, FAM3C, FBXL5, FLRT3, MS4A6A, CST3, NAV3,
LGR4, ECHDC2, AZGP1, SEM1, G0S2, SCN3A, SRPK2, CEL, CYP2E1, HMGB2, PLS3, CDC42EP3, GPX3, ARPC1A, ZNF277, OGT, BPGM, GABBR1, FXYD6, RAB23, SYNGR3, AGTR1, ARPC1B, BAG2, ID4,
CITED2, CD81, LRIG1, DEPTOR, CDKN2A, NPY, CCN5, CTH, RRM2, RUNDC3B, IGFBP5, CNN3, AP1S2, DIXDC1, HSPB8, CRY1, GBA1LP, VGLL3, C14orf132, ACTB, ATP2B4, CYTH1, SIAH2, ADIPOQ, GREB1,
KRT7, TUBB2A, CMAHP, PCMTD2, CDC20, NAP1L3, ANK2, CETN2, RIPOR2, PAGE4, ARGLU1, IDO1, C1S, TRRAP, TMEM106B, CPM, RNF167, XIC, ADAMTS1, TSPAN7, BTF3P11, CXCL12, CHST12, PSAT1, PPP3CB,
COL21A1, RAP2C, ORC5, CLEC11A, ASPN, CD8A, THBS4, ZNHIT1, SPON2, BHMT2, P2RY14, PDGFRA, SOX17, TAX1BP3, LSM2, LYRM4, RNF146, OFD1, VEGFC, SETMAR, BCHE, ARMCX1, POLR1D, PALLD, ZDHHC17,
CD99, STC1, TSC22D2, STMN2, ADGRL4, PAK1IP1, PDAP1, ALDH1A2, APOA2, STX18, CASD1, PGD, PFN1, TTC17, GRIA2, RUFY3, CEP15, ATP5MF, AGR2, EREG, KCNN2, TGM2, DMTF1, DPY19L2P2, MT1E,
CD2, TARDBP, SORBS2, ING3, SYNE1, CYP3A4, SRI, SYCP2, TBL1XR1, HGD, SERPINB2, DESI1, SLC14A1, RPL10, GSAP, GDPD5, ALB, GATM, ARL4A, ECM2, WDR19, LRRC17, JARID2, ABCB6, PREPL,
FKBP1B, REG3A, TMEM230, MET, SERPINB8, UGCG, DCLK1, GSTA1, SUN1, MARCHF7, DLG1, ALG6, FMO2, LDB2, TFPI, GRAMD2B, PDZK1, CD9, LIN7A, GCLC, SLC19A2, ARG1, AMOTL2, CCN2, ACKR1

Link: https://ncbi.nlm.nih.gov/gene/201176
